K562 TUCIDINOSTAT 10UM 24H
Homo sapiens, Enrichr library Sciplex Drug Perturbation Signatures 2025

Set type: genes differentially expressed after treatment with a drug or compound
Resource: https://jaspar.elixir.no/

Up-regulated or higher (500):
RSU1, TMEM50A, FER, PPP1R21, UBAP2, RALY, TCF7L2, MAPK1, MAGI3, DOCK3, ARFIP1, SYAP1, IL1R1, WSCD1, ATP2B1, PDLIM5, TANC2, MGAT5, H4C8, RPS9, PTPRF, KYAT1, HERC1, TRIM2, RABGAP1L,
RBM47, RAB11FIP1, SH3PXD2B, ABTB2, RYR1, NRXN3, ASAP1, EFR3B, BCAS1, EEIG1, TYW1B, OSBPL6, MARK4, RAD9A, NES, CAMTA1, RPL11, AFMID, FYN, POLH, AMN1, HSPG2, PLD3, FGFR1, OAT,
ALOX5, AFF1, TPST1, ARID3B, LRG1, ELL2, FRYL, FMNL2, PITPNC1, ANKRD33B, FKBP5, TMEM41B, ALAS1, ACVR1, NABP1, PLEC, GSN, MGST3, TAOK3, SESN1, GPCPD1, ZSWIM6, DMD, ADCY9, APBB2,
CYTH3, POTEF, MICAL3, SND1, LAPTM4B, PI4KA, DGKH, TAB2, INSR, SZT2, PLA2G12A, NCOR2, TMEM65, HIVEP3, EPPK1, TBC1D1, SLC2A3, BTRC, SLC20A1, FLNB, USP20, RUNX1, ACAD10, MAN1A1, TUSC3,
UBE2E2, BBS9, DENND4A, NCEH1, SSBP2, CAVIN1, SERPINB9, AHCYL2, GNB5, SYNE2, EFHC1, DOCK9, NEK7, GOLGB1, ZSWIM5, H2BC8, RALGAPA2, ORC4, SRPK2, RHOBTB1, APLP2, TEX15, ARHGEF3, TUBA1C, AFTPH,
SIL1, RPS6KC1, NFAT5, ATP1B3, PHTF2, SPTAN1, CREG1, PABPC1, FGGY, NUP98, CAPZA2, PCBP3, IL23R, UBR3, NLRP1, CYTH1, SRGAP2, EPB41L5, INSIG1, GLUL, DIPK1A, BMPR2, TNFRSF1B, MYH14, FAM184A,
BSG, EML6, MAPT, AIF1L, KRT8, IL12RB2, ACER3, TMEM164, GLO1, AKAP13, HYCC1, TSPAN5, SCN9A, IL6ST, COL1A1, RHPN2, C3, ENSA, VGF, CDC42SE2, MACO1, FNBP1, TNIK, MARCHF2, FAM117A,
TCAIM, TMEM165, PRKN, LDLRAD3, MYLIP, STK17B, TIMP1, BTG1, MPP2, SLC27A1, STK17A, RYBP, DOCK4, DOP1B, ERC2, ARL15, POLR2A, TUT7, TP63, ZHX3, ELAPOR2, ATG10, CERS4, RCOR3, DNAJC6,
LLGL2, SLC30A8, KAZN, HUWE1, ZNF782, UBAC2, SORBS1, PPP1R13B, MAN1C1, TEAD1, CDKN1C, UBE2H, RAP1A, WWOX, ABCB9, PSME4, SGPP1, KCNC3, CCDC88A, TMSB10, EXT1, CYRIA, NLK, EXOC2, CTSB,
GALM, GMDS, CPEB4, KRT19, AKIRIN1, CASK, SDCCAG8, RIC1, VIM, GLB1, RAB11FIP3, CALU, MYO6, HDAC9, AAMDC, KDM4A, ITSN1, SUCO, CYP3A5, KMT2C, GAPDH, SSBP3, KCNN3, LAMP2, SERPINE1,
HBG2, NAPEPLD, STARD9, BICD1, TMEM38A, RNF168, SLC22A23, TNFRSF10B, MKNK1, DMXL2, QTMAN, PPARD, MAN1A2, ULK4, MAP3K1, FOXO1, METAP1, UBE4A, PAEP, MPZL1, CLSTN1, NCOA3, WWP1, KRT18, GDI2,
TRAK1, FOXO3, YPEL1, FN1, ADARB1, CRADD, DNAJC1, KIF1B, RAB3B, RRBP1, ETV5, ARIH1, DNM3, RAB10, STIM2, PTPRS, PLEKHH2, SIPA1L3, SMAP2, LIFR, EXOC6B, SLC23A1, SESN3, PLIN5, KLHL29,
USP53, DNAH3, ZNF124, EXTL3, GLS2, STK4, ITPR2, TTC3, ERC1, SNX29, NXN, JPT1, USP9X, LPIN1, ACSL3, CLTCL1, SEPTIN6, ZCCHC14, KIAA1958, ALPK1, KIF13B, MYO9A, KDM5B, PPFIA1, NIN,
SPIDR, CD24, CDK19, CRY1, PRKAG2, TOR1AIP2, GLCE, PPCDC, SFTPA2, PTPRJ, MFSD12, CDC14A, TNFSF9, RNF130, CCSER2, PPM1E, FGD4, GMPR, SEZ6L2, RAPGEF2, TENM1, ZKSCAN1, JARID2, RPL28, AAK1,
RPS18, NLRP2, CA8, FAR1, HEATR5B, ACER2, STAT3, TMEM135, ALPL, PNPLA8, DHRS2, HLA-E, VDAC2, HBG1, CAMSAP2, SYN1, VDR, POU2F1, HIP1, ATF7IP2, SS18L1, TIMP3, CRISPLD2, PHC2, SPIRE1,
TOP6BL, ADGRL1, ZNF367, NOS1AP, BAIAP2L1, NEBL, FLNA, TXNIP, MFGE8, WDR70, ASAP2, CALN1, SQSTM1, KCNAB1, TUBB4A, LUZP1, CBFA2T2, FTH1, FMN1, PCNX2, ANXA4, COL26A1, SNAP29, RPLP1, CCDC126,
LTBP1, STRBP, PCDHB16, CLIP2, TUBA1A, EPB41L2, AFDN, L2HGDH, PKM, WDR47, UBE2B, TRIM27, NEO1, GALNT2, GPC5, CYP4F2, CAMK1D, ECE1, OGA, TPCN1, DCAF7, DTNB, TNRC6B, IGF1R, SSH2,
BMP2K, SIPA1L1, NCALD, ZNF791, FAM120B, SERTAD2, ARHGAP26, CREB3L2, PPP1R3A, ARHGAP9, SWI5, FRMD5, CLU, ARID5B, PRKCE, EML4, RERE, NEDD4L, SSH1, ACACB, ATP1B2, KLHL13, VCL, ATP2B4, SAMD8,
PIK3C2A, EVI5, AKT3, C1D, GNG7, NPL, DOP1A, EEF2, VAV1, SORCS1, BTBD9, OSBPL3, SLC37A3, MYO1F, STX3, FYCO1, PBX3, TMEM108, CACNA1A, GIPC1, RNF138, NBEAL1, SUGCT, STMN1, ACTG1,
LGR4, TAF7, GCLC, EPHB2, MAPK8, SLC44A2, EZR, PPM1H, RSRP1, GFOD1, CAP1, PPP3CA, TESK2, INTS6, NPTXR, ARHGEF12, TUT4, EIF4G3, HOMER2, ISG20L2, VMP1, TXK, RAB3IP, SMIM14, ABHD3

Down-regulated or lower (500):
ABCC4, ABL1, ACACA, ACIN1, ACSS2, ACTN4, ADAM10, ADAMTS14, ADAMTS3, ADCY7, ADGRV1, ADNP, AFG2A, AGAP1, AGPAT3, AGPS, AIG1, AKAP9, ALDH1A2, ANAPC5, ANK1, ANK3, ANKRD11, ANKRD17, ANP32B,
ANTXR2, AP1G1, AP2B1, APBA2, ARFGEF1, ARHGAP11B, ARHGAP21, ARHGAP24, ARHGAP6, ARID1A, ARID1B, ARID2, ARID3A, ARID4B, ASH1L, ASPH, ASPM, ATAD2B, ATG7, ATRX, ATXN2, AVL9, BACH2, BAZ1A, BAZ2B,
BCAT1, BCL2L1, BCL2L13, BCR, BDP1, BIRC6, BLM, BRAF, BRCA1, BTBD7, BUB1, BZW2, CAPRIN1, CARS1, CBFA2T3, CCAR1, CCDC57, CCDC91, CCNY, CDC27, CDC42BPA, CDC45, CDCP1, CDK17, CDK5RAP2,
CDK6, CDKAL1, CDR2, CENPF, CEP192, CEP295, CEP350, CFAP161, CFLAR, CHCHD3, CHD4, CHD9, CHST11, CLIC1, CMSS1, CNKSR3, CNST, CNTNAP2, COG5, COMMD10, COMT, COP1, COPA, COX5B, CPED1,
CR1L, CREBBP, CRKL, CRPPA, CSNK1A1, CTCF, CUX1, CYRIB, DARS1, DDI2, DDX17, DDX46, DDX50, DDX56, DDX6, DIAPH1, DIAPH3, DIP2B, DNAJC11, DNPEP, DOCK8, DRC8, DSCAM, DYRK1A, E2F3,
ECPAS, EEA1, EFTUD2, EHMT1, EIF2S2, EIF2S3, EIF3A, EIF3B, EIF4B, EIF4G1, EIF4G2, EIF5B, ELOF1, ELOVL6, EMP3, ENO1, ENOSF1, ENPP3, EPB41, EPC2, EPRS1, ERBIN, ESRRB, ESYT2, EXOC4,
FAF1, FAM13A, FAM171A1, FAM178B, FAM193A, FAM222B, FANCA, FANCI, FARS2, FBXL13, FBXO42, FDPS, FGF13, FHIT, FLNC, FNDC3B, FOSL1, GAB2, GABRG3, GALNT5, GANAB, GART, GATAD2A, GBE1, GDA,
GDNF, GFPT1, GNAQ, GNGT1, GNPDA1, GOLGA2, GOLGA4, GOLPH3, GPBP1L1, GSE1, GTF2I, GTF2IRD1, HADHA, HCFC1, HDLBP, HIPK2, HIVEP1, HMBOX1, HMGCS1, HNRNPA3, HNRNPD, HNRNPU, HOMER1, HP1BP3, HSP90AB1,
HSPA9, HSPB1, IARS1, IBTK, IGF2BP1, IGF2BP2, IGF2BP3, IMMP2L, INO80, IQGAP1, ITGA5, JAK2, JMJD1C, KANSL1, KCNH2, KCNQ5, KDM2A, KDM3B, KIF13A, KIF20B, KIF2A, KLHDC10, KLHL22, KMT2E, KPNB1,
KRIT1, LARP1, LARP4, LARS1, LATS1, LCLAT1, LDLR, LIMS1, LIN28B, LMAN1, LMNB1, LONP1, LRIF1, LRP12, LRRC8B, LYN, MACF1, MAML2, MAP2K1, MAP2K5, MAP3K20, MAP3K5, MAP4K3, MARCHF3, MARCHF6,
MAST2, MAU2, MBNL1, MBNL2, MBOAT7, MCAM, MDN1, MED13, MED15, MEF2C, MEIS2, METTL15, MIB1, MKLN1, MLXIP, MMS22L, MOB1B, MON2, MSI2, MSN, MTDH, MTHFD1L, MUSK, MYB, MYO18B,
MYO19, MYO3B, NAA25, NBAS, NCAPG2, NCKAP1, NCOA1, NFATC2IP, NFATC3, NFE2L2, NFIA, NGLY1, NIBAN1, NIPBL, NMU, NOP58, NSD1, NSD2, NSMAF, NSUN2, NUCKS1, NUP153, NUP205, NUP210, NUP214,
OCIAD1, OPA3, P2RX1, P4HB, PA2G4, PAICS, PARD3B, PARK7, PCDH9, PCM1, PCSK6, PDPK1, PHACTR4, PHIP, PHKB, PICALM, PIEZO1, PIK3CB, PITX1, PLCL1, PLEKHA5, PLEKHM2, PNISR, POLR1A, POM121C,
PPP1R12A, PPP1R12B, PPP6R2, PPP6R3, PRKCA, PRKCB, PRKCSH, PRKDC, PRR14L, PRRC2C, PSMA1, PSMD5, PTBP2, PTGES3, PTK2, PTPN7, PTPRC, PUM1, PUM2, PUM3, PUS7, QKI, QRICH1, QSER1, R3HDM1,
RAD51B, RAPGEF1, RBBP4, RBM15, RBM6, RBMX, RCSD1, REV3L, RHAG, RHD, RHOH, RICTOR, RIPOR3, RNASE3, RNF217, RPL18, RPL4, RPLP2, RPRD2, RPS19, RREB1, RRM1, SAMD4A, SATB2, SCARB1,
SCD, SCFD1, SCFD2, SEC11A, SEC31A, SEL1L3, SELENOI, SEPTIN11, SERF2, SET, SETD5, SFXN1, SKA2, SLC19A1, SLC25A17, SLC25A21, SLC25A37, SLC38A1, SLC39A11, SLC3A2, SLC7A1, SLC7A11, SLCO2B1, SLTM, SMAD2,
SMARCA4, SMARCC1, SMC4, SMIM44, SMYD3, SNX14, SORT1, SPG11, SPTA1, SPTBN1, SQLE, SREBF2, SRGN, SRP72, SRRM2, SRSF4, ST3GAL3, ST8SIA6, STAG2, STAT5A, STAT5B, STEAP1B, STXBP5, SUSD1, TAC4,
TAF15, TAF3, TANGO6, TAOK1, TAPBP, TBCK, TBL1X, TBL1XR1, TCERG1, TCF12, TCP1, TET1, TFPI, TIAM2, TLK1, TLN1, TM9SF4, TMC6, TMEM87A, TMOD1, TMPO, TNPO2, TNPO3, TNRC18, TPI1,
TPR, TPX2, TRIM24, TRIM28, TRPS1, TSEN2, TTC17, TTC7B, TUBB, UBA2, UBA6, UBE2G2, UBE2K, UBE2L3, UBE4B, UBR4, UNC13D, UPF2, UQCRH, USP15, USP32, USP34, USP47, VAPA, VKORC1L1,
VWDE, WARS1, WDR33, WDR36, WRN, XKR3, XPO1, XPO5, XRCC5, YARS1, YES1, YME1L1, YTHDF2, ZBTB38, ZCCHC7, ZDHHC14, ZEB2, ZFPM2, ZMYM4, ZMYND8, ZNF207, ZNF292, ZNF451, ZNF83, ZRANB3
